Organism: Homo sapiens
Source: CM4AI KOLF21J CRISPRi Gene Perturbation Atlas, Harmonizome

Up-regulated genes (295):
ABHD11, ABLIM2, ACE2, ACSM3, ADAM21, ADORA1, ADSS1, AGBL1, AKR7L, ALG10, ALG1L2, ANKRD44, ARF6, ARHGAP33, ARHGEF6, ART3, ASIC3, ATOH8, BAHCC1, BATF, BBS1, BCL6, BEST1, BEST2, BNC1,
BRMS1, BTNL8, C11orf58, C17orf107, C17orf114, C19orf73, C1orf115, C22orf15, C22orf23, C2CD4C, C2orf66, CA3, CA7, CBLN1, CD27, CD4, CDH10, CDHR2, CDNF, CDV3, CEBPD, CEP135, CEP43, CFAP161, CFAP210,
CHRNA4, CHST13, CLDN9, CLEC2L, CLVS1, CNTNAP3, COG1, COL12A1, COPZ2, COX6A2, CPA6, CRB3, CRYBA4, CUBN, CXCL14, DAND5, DAPK2, DBF4B, DDIT3, DGCR6, DGKK, DHFR2, DHRS2, DKK2, DNAH5,
DNAH6, DNASE2B, DNTTIP1, DPEP3, DUS3L, ECT2L, EDEM1, EFEMP2, EID1, EIF2AK3, EML3, EVI5, EVI5L, EXPH5, F8A1, FAM149B1, FAM78B, FAT2, FBXO17, FGD4, FGF18, FGFRL1, FHIP2B, FLT3LG, FMO1,
FNDC1, FOXB1, FOXD3, FRMPD2, FSBP, FSTL4, GALC, GAS1, GLDN, GLE1, GMPR, GNG3, GPAA1, GPATCH2L, GPR156, GPR87, GRIK3, GSDMB, GTSF1, GYPB, H2BC8, H3C7, HAAO, HBEGF, HCN4,
HLA-A, HNF4G, HORMAD2, HTR1D, ID4, IFIT5, IL1RAP, IL32, IL37, INPP5E, IQCM, IRF7, JAKMIP3, KCNE3, KCNJ14, KCTD16, KCTD18, KHK, KIF24, KLC2, KLHL11, KLK13, KREMEN2, LACC1, LECT2,
LIPH, LRRC3, LRRC49, LY6K, LZTFL1, MAGI1, MANSC4, MBNL2, MFSD8, MMP2, MMP21, MORN3, MRPL38, MUC1, MUC12, MUSK, MYL11, MYO1H, NALCN, NAP1L5, NBN, NBPF20, NLRP3, NLRX1, NOXRED1,
NPNT, NPTN, NPTX2, NRBP2, NRG4, NTF4, OR2B6, OR7D2, PAPPA2, PAQR8, PCBP4, PCDH8, PCDHA3, PCDHGB2, PCP4, PCSK2, PDE4A, PEX16, PHF21B, PHLDB2, PLCL1, PLCXD3, PNMA8B, PPP2CB, PRDM11,
PRICKLE3, PROX1, PRRG2, PRRT3, PTGFR, PTPRO, PURA, PXDNL, RAB18, RAB9B, RASSF9, RBM4B, REC8, REXO5, RIOX2, RIPPLY2, RLN2, RNF14, RNF8, RSPH3, RXRA, SACK1G, SEC14L6, SEPTIN14, SHC2,
SLC22A17, SLC22A3, SLC25A14, SLC25A41, SLC47A1, SLC61A1, SMC1B, SOX3, SP8, SPAG7, SPCS3, SPDYE16, SPDYE6, SPINK8, SPOCD1, ST8SIA3, STN1, STOX1, SULT2B1, SYNM, TAPBPL, TAS2R50, TCTN2, TDRD6, TECPR2,
TEKT5, TEX29, TFDP2, TICAM1, TM2D1, TMEM129, TMEM132A, TMEM151B, TMEM169, TMEM253, TMEM74B, TONSL, TRAF1, TRPV4, TSC22D2, TTC22, TTLL11, TTLL13, TUBB4B, UBA7, UCK1, UPP2, USH1C, WDR47, YKT6,
ZBTB26, ZC3H4, ZFAND2A, ZFP37, ZFP90, ZNF155, ZNF2, ZNF227, ZNF280B, ZNF283, ZNF341, ZNF382, ZNF536, ZNF550, ZNF555, ZNF689, ZNF747, ZNF783, ZNF835, ZSCAN25

Silenced gene: GOLT1B
